Set: NEUROG3 OE MOUSE GSE3653 CREEDSID GENE 1660
Species: Mus musculus
Database: Enrichr library TF Perturbations Followed by Expression
Study: GSE3653
Set type: genes differentially expressed after knockdown, knockout, mutation or overexpression of the named gene
Resource: http://www.ncbi.nlm.nih.gov/geo/

Up-regulated or higher (213):
Abracl, Ahcy, Akr1a1, Aldh9a1, Aldoa, Amot, Apoe, Atp5mc3, Atp6v1g1, Bex3, Bex4, Blmh, Bst2, Btf3, Calr, Cbx3, Cct5, Cct7, Cd24a, Cdc123, Cdca5, Cdh1, Cdk2ap1, Cdk4, Cfap20,
Cfl1, Chmp4b, Cks1b, Clk1, Cnbp, Cnih1, Cox7a2l, Csnk2b, Cstb, Ctsl, Ddit4, Ddx1, Ddx17, Ddx39a, Degs1, Dnmt3b, Dstn, Eef1b2, Eef1g, Eef2, Eif1b, Eif3f, Eif3i, Eif4h, Fabp5,
Fasn, Fkbp3, Flnb, Fst, Fth1, Fundc2, Fus, Gar1, Gga2, Gja1, Glrx3, Gnai2, Gnas, Hmgb2, Hmgb3, Hmgcs1, Hmgn1, Hmgn5, Hnrnpa0, Hnrnpa2b1, Hnrnpdl, Hspa8, Id1, Idh3g, Idi1,
Igf2, Igfbp2, Ilk, Jpt1, Krt18, Laptm4b, Ldha, Ldhb, Lin28a, Luc7l3, Maged1, Malat1, Marcks, Marcksl1, Mcm7, Mdh2, Mdk, Meg3, Mrfap1, MT2A, Mtch1, Myh9, Naca, Ndufa1, Ndufs2,
Neurog3, Nhp2, NR1I4, Nt5dc2, Nutf2, Odc1, Otx2, P4hb, Park7, Pcbp1, Pcbp2, Pcbp4, Pdcd4, Pebp1, Pgd, Pgk1, Pgrmc1, Phb2, Pigq, Pim2, Pkm, Plp2, Polr2k, Pomp, Prdx2,
Prmt1, Prom1, Psma7, Psmc4, Psme1, Psme2, Pycr2, Rab9, Rack1, Ran, Rbbp7, Rbm3, Rbpms2, Rnps1, Rpl10, Rpl10a, Rpl13a, Rpl14, Rpl21, Rpl22l1, Rpl23a, Rpl27, Rpl3, Rpl36, Rpl36a,
Rpl39, Rpl4, Rpl7, Rpl8, Rplp0, Rplp1, Rps12, Rps13, Rps15a, Rps18, Rps19, Rps20, Rps21, Rps23, Rps24, Rps25, Rps27a, Rps27l, Rps29, Rps4x, Rps7, Rps8, Rpsa, Sem1, Serbp1,
Sh3bgrl, Slc25a3, Slc2a1, Snhg4, Snrnp25, Snrpa, Snrpb, Snrpe, Snrpg, Acat2, Sod1, Stx3, Sumo1, Sycp3, T, Taf10, Taldo1, Tbrg1, Tceal8, Tceal9, Tead2, Tkt, Tmbim6, Tomm20, Tomm6,
Topbp1, Tpm4, Tpt1, Trh, Tuba1a, Ubald2, Ube2e1, Uqcrc2, Uqcrh, Vbp1, Vcp, Vdac2, Ywhae

Down-regulated or lower (301):
Acot9, Actb, Actg1, Actn4, Adnp, ADSS, Akap12, Amd1, Arf6, Arhgap11a, Arl6ip1, Ash2l, Asns, Atp11b, Atp5f1a, Atp5f1b, Banf1, Bex1, Brix1, Bsg, Bzw1, C1qbp, Canx, Caprin1, Capza1,
Ccnb1, Cct6a, Cd9, Cdc5l, Cep55, Cfdp1, Chchd10, Chchd2, Ckb, Cltc, Cops2, Cox4i1, Cox5a, Cox5b, Cripto, Csde1, Csnk1a1, Ctbp2, Cth, Ctnnb1, Cul4b, Dars1, Ddx3x, Dhx16, Dis3,
Dnajc8, Dnmt3l, Dppa2, Dppa4, Dusp1, Eed, Eef1a1, Eef1e1, Egr1, Eif1, Eif2s2, Eif3a, Eif3b, Eif3d, Eif4a1, Eif4a2, Eif4e, Eif4ebp1, Eif5, Eif5a, Emg1, Enah, Eras, Erh, Etv5,
Fbxo15, Fn1, G3bp2, Gab1, Gapdh, Gars1, Gcsh, Get3, Gng3, Gpx1, Gpx4, Gspt1, Gsta4, H2az1, Hat1, Hax1, Higd2a, Hint1, Hk2, Hmces, Hmgb1, Hnrnpa1, Hnrnpab, Hnrnpf, Hnrnph1,
Hnrnpu, Hsp90aa1, Hsp90ab1, Hspa4, Hspa9, Hspb1, Hspd1, Hspe1, Hsph1, Iars1, Ifitm1, Ifitm2, Ifitm3, Impdh2, Rif1, Ints5, Ipo5, Ipo7, Jade1, Jarid2, Klf2, Klf5, Klhl13, L1td1, Lap3,
Lefty1, Lgals1, Manba, Mars1, Mcl1, Mcm4, Mcm5, Mettl5, Mlf2, Morc1, Morf4l1, Morf4l2, Mreg, Mrpl24, Mrpl39, Mrpl45, Mrps18b, Msh6, Mtf2, Mthfd2, Mtm1, Mycn, Myl12a, Myl6, Naa15,
Nanog, Nars1, Nasp, Nckap1, Ndufv3, Nedd4, Nid2, Nme2, Noct, Nop10, Npm1, Nr0b1, Nsun2, Nucleolin, Nufip2, Nup205, Oaz1, Ooep, Pabpc1, Parp1, Pcna, Pdcd5, Pdha1, Pfdn6, Pfkp,
Pfn1, Phb1, Phc1, Phlda2, Polr2m, Pou5f1, Ppia, Ppp1cc, Ppp4c, Prpf8, Prps1, Psat1, Psma2, Psma4, Psmb7, Psmd1, Psmd14, Psph, Ptges3, Ptma, Lars1, Pum1, Qdpr, Qrich1, Rab5a,
Ranbp1, Rars1, Rbpj, Rest, Rpa1, Rpl11, Rpl12, Rpl18, Rpl23, Rpl24, Rpl26, Rpl27a, Rpl28, Rpl32, Rpl34, Rpl35, Rpl35a, Rpl36al, Rpl37a, Rpl38, Rpl39l, Rpl41, Rpl7a, Rpl9, Rps11,
Rps14, Rps15, Rps2, Rps28, RPS4XP3, Rrm2, Rsl1d1, Rsl24d1, Ruvbl2, S100a11, S100a6, Sap30, Sars1, Tdh, Senp3, Set, Sfpq, Sgk1, Spp1, Sinhcaf, Slc25a4, Slc25a5, Slc2a3, Slc3a2, Slc7a3,
Snhg3, Snhg8, Snrpa1, Snrpd2, Snrpd3, Snu13, Snx2, Socs3, Sox2, Sp1, Sp3, Srsf1, Srsf5, Stmn2, Sulf2, Tars1, Tcea1, Tcp1, Tet1, Tet2, Tex10, Tfrc, Timm23, Tipin, Tmsb10,
Tmsb4x, Tns3, Tomm40, Trim28, Trim59, Trip12, U2af1, Ubc, Ube2a, Ube2c, Ube2d3, Ube2s, Uba52, Ubr5, Uchl3, Upp1, Uqcrb, Uqcrc1, Uri1, Usp1, Usp7, Vim, Wdr1, Xpo1, Xpot,
Zfp42
